Organism: Homo sapiens
Source: Enrichr library LINCS L1000 Chem Pert
Set type: genes differentially expressed after treatment with a drug or compound
Resource: https://clue.io/

Up-regulated or higher (8):
LRPAP1, DYNLL1, CHCHD7, ICAM3, EDA, CYP1A2, CASKIN2, PKLR

Down-regulated or lower (30):
- AURKA (aurora kinase A)
- FAM153A (family with sequence similarity 153 member A)
- APOE (apolipoprotein E)
- ARPC2 (actin related protein 2/3 complex subunit 2)
- LPGAT1 (lysophosphatidylglycerol acyltransferase 1)
- JPT2 (Jupiter microtubule associated homolog 2)
- HDAC6 (histone deacetylase 6)
- HNRNPAB (heterogeneous nuclear ribonucleoprotein A/B)
- AMACR (alpha-methylacyl-CoA racemase)
- ATP2B2 (ATPase plasma membrane Ca2+ transporting 2)
- FAM149B1 (family with sequence similarity 149 member B1)
- SMNDC1 (survival motor neuron domain containing 1)
- DDIT4 (DNA damage inducible transcript 4)
- HLA-DRA (major histocompatibility complex, class II, DR alpha)
- CEP290 (centrosomal protein 290)
- CCR9 (C-C motif chemokine receptor 9)
- SH3BP5 (SH3 domain binding protein 5)
- LINC01565 (long independently transcribed non-coding RNA 1565)
- ACSBG1 (acyl-CoA synthetase bubblegum family member 1)
- CA4 (carbonic anhydrase 4)
- GRM2 (glutamate metabotropic receptor 2)
- RAC2 (Rac family small GTPase 2)
- BHLHE40 (basic helix-loop-helix family member e40)
- ATP11A (ATPase phospholipid transporting 11A)
- FDFT1 (farnesyl-diphosphate farnesyltransferase 1)
- CARMIL1 (capping protein regulator and myosin 1 linker 1)
- AKR1B1 (aldo-keto reductase family 1 member B)
- CBR3 (carbonyl reductase 3)
- ARL6IP1 (ARL6 interacting reticulophagy regulator 1)
- NOS3 (nitric oxide synthase 3)

Gene list: CPC006 HT29 6H-erk inhibitor 11e-0.5
